Gene set: LJP006 HS578T 3H-QL-X-138-1.11
Species: Homo sapiens
Database: Enrichr library LINCS L1000 Chem Pert
Set type: genes differentially expressed after treatment with a drug or compound
Resource: https://clue.io/

Up-regulated or higher (47):
TM4SF1, CCN2, SERPINB5, TLE1, KYNU, CDC42EP3, TPM2, CSGALNACT1, ALCAM, CXCR4, PAN2, CEBPD, NOTCH2NLA, F5, ANXA4, SCYL3, DAPK1, SOX4, CCL18, NOTCH2, FZD7, GRB14, CBLB, TMEM158, SOD2,
S100A8, BHLHE41, NCF2, SOX9, PLA2G2A, ARMCX2, LTF, PTGS2, SPOCK1, SCD, PLAGL1, ADA2, GOLGA8A, FHL1, NEB, LIMS1, WWTR1, PLCB4, TUSC3, HSD17B11, COXFA4L2, LYZ

Down-regulated or lower (42):
- DDIT4 (DNA damage inducible transcript 4)
- PIR (pirin)
- HSPA2 (heat shock protein family A (Hsp70) member 2)
- TENT5A (terminal nucleotidyltransferase 5A)
- MAT2A (methionine adenosyltransferase 2A)
- RAD51C (RAD51 paralog C)
- GPRC5A (G protein-coupled receptor class C group 5 member A)
- CLTB (clathrin light chain B)
- NAT1 (N-acetyltransferase 1)
- STMN2 (stathmin 2)
- SNAP25 (synaptosome associated protein 25)
- TGFA (transforming growth factor alpha)
- HLA-DQB1 (major histocompatibility complex, class II, DQ beta 1)
- SV2C (synaptic vesicle glycoprotein 2C)
- RCAN2 (regulator of calcineurin 2)
- EFHD1 (EF-hand domain family member D1)
- MBP (myelin basic protein)
- CHAC1 (ChaC glutathione specific gamma-glutamylcyclotransferase 1)
- DHRS9 (dehydrogenase/reductase 9)
- RRS1 (regulator of ribosome synthesis 1)
- ASS1 (argininosuccinate synthase 1)
- RAB25 (RAB25, member RAS oncogene family)
- OLFML3 (olfactomedin like 3)
- STAT3 (signal transducer and activator of transcription 3)
- LYN (LYN proto-oncogene, Src family tyrosine kinase)
- SGPP1 (sphingosine-1-phosphate phosphatase 1)
- VAMP8 (vesicle associated membrane protein 8)
- CX3CR1 (C-X3-C motif chemokine receptor 1)
- SCNN1A (sodium channel epithelial 1 subunit alpha)
- SKP1 (S-phase kinase associated protein 1)
- DNAJA1 (DnaJ heat shock protein family (Hsp40) member A1)
- AQP3 (aquaporin 3 (Gill blood group))
- DEFB1 (defensin beta 1)
- HSPA1A (heat shock protein family A (Hsp70) member 1A)
- PTGDS (prostaglandin D2 synthase)
- FOLR1 (folate receptor alpha)
- PLLP (plasmolipin)
- SLC27A2 (solute carrier family 27 member 2)
- FLRT3 (fibronectin leucine rich transmembrane protein 3)
- LAMA3 (laminin subunit alpha 3)
- CDC25A (cell division cycle 25A)
- SYBU (syntabulin)
